Experiment: HMX1 DEFICIENCY MOUSE GSE47002 CREEDSID GENE 351 DOWN
Species: Mus musculus (genes given as human orthologs)
Database: ChEA3 benchmark signatures
Content: genes that go down after a single transcription factor is knocked out, knocked down or overexpressed (GEO study)

Genes (227):
ACADL, ACTA1, ACTC1, ACTN2, ADGRB1, ADGRF4, ADH1A, ADH7, ADRA2A, ADRB2, AIRN, ANPEP, ANXA2, APOA2, APOBEC2, ARHGAP15, ARHGAP31, ARHGDIB, ASB12, ASPN, ASPRV1, ATP2A1, ATXN7, B4GALT3, BBS1,
BBS7, BTLA, BTRC, CACNA2D3, CALB1, CALCRL, CALML3, CAMKV, CAPN11, CASQ1, CBX7, CD34, CEACAM1, CEBPZOS, CERKL, CFAP74, CKMT2, CMAHP, CNGA3, COL12A1, COL1A1, COL1A2, COL3A1, COX8BP, CYP2R1,
CYYR1, DCN, DDX3Y, DEFB1, DLGAP1, DNAH9, DNAI3, DNMBP, DPP4, DPT, DRD2, DRD4, DSG3, DTD2, DYNLRB2, ECM2, EGR1, ELF3, EMCN, EMP1, ENO4, ENPP3, EPYC, ERICH6, ESR1,
EXOSC8, FABP4, FAM163A, FGF2, FILIP1L, FMN2, FMO3, GJA10, GLRA4, GPR156, GSTO1, H19, H3C7, HEMK2, IFITM1, INTS7, KATNAL2, KCNJ13, KCNJ6, KCTD13, KDM5D, KERA, KRT13, KRT15, KRT19,
KRT4, KRT5, KRT6A, KRT6B, LAMA4, LAMP5, LDAF1, LRAT, LRRC4, LUM, LY6E, MAL, MALL, METTL3, MFAP5, MIR190B, MIR495, MLF1, MOB3B, MRTFB, MSRB1, MUC1, MUC4, MYBPC1, MYH1,
MYH15, MYH2, MYH3, MYH4, MYL1, MYL11, MYLK4, MYO7A, MYOT, NAALADL2, NCOA2, NDUFB10, NDUFS2, NEB, NEU3, NPY, OSGEP, OXSM, P2RY14, PCSK6, PDE6H, PDXDC1, PELI2, PGAP2, PGLYRP1,
PGM2L1, PLA2R1, PLET1, POSTN, PPDPF, PPOX, PRKN, PROCR, PTPN2, PVALB, RAB36, REC8, REEP2, RETNLB, RGR, RGS18, RHBDF2, RIIAD1, RNF152, RPE65, RPH3A, S100A10, S100A11, SCARNA17, SCEL,
SEMA3C, SENP3, SERPINB5, SHISA2, SHISA6, SLC25A19, SLC26A8, SLC39A2, SLC4A3, SLC5A8, SLC6A12, SLC6A14, SLC6A9, SLCO4A1, SLIT1, SMIM8, SMPX, SNORD118, SNORD15A, SNORD73B, SPINK13, SRL, ST6GAL2, ST6GALNAC1, STARD6,
SUSD4, TAC1, TACSTD2, TFAP2B, THRB, THRSP, TMEFF2, TMEM108, TMEM132A, TMEM260, TNFRSF8, TNMD, TNNC2, TNNI2, TNNT3, TNR, TPM2, TRDN, TRIB1, TRIM29, TRPC3, TTN, UAP1, UPK1B, UPK3BL1,
UTY, YBX3
